Caco2 Lactoferrin Methotrexate-Lactoferrin Co-Exposure GSE140066 1
Homo sapiens, Enrichr library RNAseq Automatic GEO Signatures Human

Study: GSE140066
Set type: genes differentially expressed between conditions of a GEO RNA-seq study

Up-regulated or higher (250):
ABHD17B AC008072.1 AC018755.16 ADRB1 AFG2A AGAP4 AGL AL513122.2 AMOTL2 ANK2 ANKRD10 ANKRD13D APOBEC2 ARGLU1 ARHGAP11B ARL10 ASLP1 ATAD5 AURKC BAHCC1 BASP1 BCL2L11 BCL2L2-PABPN1 BCO2 BRCA2
BTNL9 C1QTNF12 C3orf22 C4A CAPN12 CASKIN1 CBFA2T3 CBY2 CCDC14 CCDC142 CCDC144A CCDC169 CCDC183 CCDC88A CEBPA CEBPD CELSR3 CFAP69 CH17-472G23.4 CH507-9B2.9 CHKB-CPT1B CICP14 CLK1 COL27A1 CRACD
CREBZF CROCCP2 CRYBG3 CTD-3138B18.4 CXXC4 DNAJC27 DPY19L2P2 DTWD2 DUSP28 DYNAP DYRK1B EGLN1 EMC3-AS1 EPPK1 ESPNP FAM13A FAM156B FAM193B FGF11 FGF23 FGFR3 FLRT2 FPGT GABRE GATD1
GCGR GCNT7 GIGYF1 GOLGA3 GOLGA6L5P GOLGA6L9 GOLGA8A GOLGA8B GPR155 GTF2H2C GTF2IP12 H1-4 HEATR4 HELZ2 HERC2P2 HERC2P9 HES4 HHEX HLA-DQA1 HLA-H HMGB1P5 HNF4G HNRNPA1L3 HOXA2 HOXA3
IGFBP2 IGHVII-30-43 INTS6 IRX2 IRX5 KCTD13 KIAA1586 KIF21B KIF3A L3MBTL3 LACC1 LATS1 LATS2 LENG8 LOC102724560 LRIG2 LRRC24 MAMDC4 MAP7D1 MAPK8IP3 MBNL2 MIR1915HG MKI67 MSANTD2 MT-ATP8
MTATP6P1 MYLK3 NBPF11 NBPF26 NEB NEIL1 NEURL2 NFAT5 NISCH NPIPB3 NPIPB5 NR2F1 NR2F2 NSUN5P1 NUTM2A OXCT1 P2RY1 PARD6G PCDHA4 PCLO PKD1 PKD1P1 PKD1P5 PLCH2 PLEKHG5
PMS2P7 POU2AF3 POU6F2 PRKCH PRX PSMC1P1 PTPDC1 RASSF5 RBBP6 RBM33 RBM43 REPS1 RGS5 RHPN1 RILPL2 RNF103 RP11-108O10.8 RP11-113I24.1 RP11-175P13.3 RP11-274B21.4 RP11-315D16.2 RP11-384K6.6 RP11-454F8.2 RP11-488L18.4 RP11-504P24.3
RP11-548H18.2 RP11-561C5.4 RP11-749H20.3 RP11-927P21.7 RP11-958N24.1 RP13-726E6.2 RP4-740C4.5 RRN3P1 RTEL1-TNFRSF6B SACK1B SBNO2 SEMA3B SEMA6C SENP6 SERTAD4 SESN3 SETDB2 SFI1 SHISA8 SLC22A16 SLX1B SMAD6 SMG1P3 SP8 SPATA6L
SPTBN2 SSC5D STAG3L2 SUCLG2P4 SYNE2 SYTL3 SZT2 TBC1D3L TCHH TMC2 TMEM161B TMEM8B TPM2 TRIM17 TRPV1 TTC7B TTLL6 TTN ULK2 USP32P1 USP35 VHL VLDLR VSIG1 WASH5P
WASH6P WASL WDR27 WDR76 WDR90 WHAMMP3 WIPF1 WNT5A YPEL1 Z97634.3 ZACN ZBTB26 ZC3HAV1L ZFC3H1 ZFP62 ZNF117 ZNF20 ZNF429 ZNF543 ZNF611 ZNF785 ZNF8 ZNF84 ZNF850 ZNG1C

Down-regulated or lower (250):
AC002310.11, AC006538.4, AC008522.1, AC068533.7, AC092651.1, AC096949.1, ACAA2, ACAT2, AIMP2, AK8, AKR1C1, AKR1C2, AKR1C3, AMBP, ANG, ANKRD1, ANXA2, ANXA5, APOA2, ARSI, ATOH1, ATP1A1, ATP5F1A, ATP5F1C, ATP5F1E,
ATP5MC3, ATP5MF, ATP5MJ, B3GNT8, BTBD10, BTNL8, CAMK1, CBY3, CCND2, CCR6, CDC42SE1, CDH16, CDYL2, CHAC1, CHURC1-FNTB, CIAPIN1, CKS2, CNBD2, COPS3, COQ6, COX7A2, COX7C, COXFA4, CTD-2116N17.1, CTD-2550O8.5,
CTSL, CYB5A, DAO, DBI, DECR1, DEFB1, DENND2D, DHFRP1, DMAC1, DNAJC28, DPYSL2, DRG1, DUSP2, DUSP6, DYNLL1, DYNLT1, EDN1, EEF1A1P6, EGR1, EIF2B2, EMG1, ENC1, EPHA2, ETS2, FABP5P7,
FAM162A, FAM3B, FAM47E-STBD1, FARS2, GAR1, GCNT3, GCSHP5, GJC2, GNPDA1, GOT1, GPAA1P1, GPAA1P2, GPN1, GPX2, GSTA1, GSTO1, H3P6, H4C3, HGD, HINT1, HLA-C, HSBP1L1, HSD17B2, HSPA8, HSPE1-MOB4,
IAH1, ID1, IFT43, IFTAP, IL12RB2, INPP1, ISX, ITGB1P1, JAG1, JAGN1, LGALS4, LIPG, LOC102724594, M6PR, MAT2A, MED8, MEST, MRM3, MRPL21, MRPL52, MRPL58, MRPS33, MUSTN1, MYC, MYL12B,
NAA11, NDUFA1, NDUFA8, NDUFS5, NEDD8, NOMO2, NQO1, NSDHL, OSER1, PARK7, PDGFRL, PDRG1, PEX12, PHF5A, PHOSPHO1, PLD6, PLEKHB1, POP7, PPIB, PRDX1, PRDX3, PSMA2, PSMA5, PSMA6, PSMB6,
PSMB7, PSMD10, PSME2, PTRH2, RAN, RBM4, REG4, REXO2, RIBC1, RNF181, RP11-1035H13.3, RP11-1280N14.3, RP11-159J3.1, RP11-423H2.1, RP11-449H3.3, RP11-544M22.13, RP11-717K11.2, RP3-461F17.3, RPA3, RPL17, RPL35A, RPL37, RPL37A, RPL38, RPL39,
RPS18, RPS21, RPS27, RPS29, RPS3, RPS3A, RPSA, RTCB, RUVBL1, S100A13, S100A4, S100A6, SARS1, SCNM1, SEC24C, SEM1, SH3RF1, SHH, SHLD1, SIAE, SIRAL1, SKIC8, SLC25A25, SLC35B1, SLC35D2,
SLC46A1, SMIM3, SNRPE, SNX11, SOCS1, SOX2, SPINK1, SPRY2, SPRY4, STK16, SYP, TEAD2, TENT5C, TGFBR2, TGIF1, THAP7, TIGAR, TIMM10, TIMM10B, TIMM8B, TM4SF4, TMED3, TMEM208, TNFRSF11B, TOMM40L,
TOMM6, TOMM7, TRMO, TSPAN8, TSSC2, TTC4, TTR, TWNK, TXNDC17, UCHL3, UFC1, UPK3A, UQCRFS1, URB2, UXT, VDAC3, VDR, XBP1, XRRA1, ZCCHC17, ZDHHC4, ZNF239, ZNF470, ZNF625-ZNF20, ZNG1F
